Gene set: A549 PD98059 100NM 24H
Species: Homo sapiens
Database: Enrichr library Sciplex Drug Perturbation Signatures 2025
Set type: genes differentially expressed after treatment with a drug or compound
Resource: https://jaspar.elixir.no/

Up-regulated or higher (500):
ABCD3, ABLIM1, ABTB3, ACACA, ACLY, ACOD1, ACSL3, ACTG1, ACTN4, ADAM9, ADI1, AFG2A, AGAP1, AGO2, AHCYL2, AHNAK, AHNAK2, AKAP1, AKAP12, AKAP13, AKR1B10, ALAD, ALCAM, ALDH1A1, ALDH3A1,
ANGPT1, ANKRD11, ANKRD18B, ANLN, ANXA1, ANXA2, AOPEP, AP1B1, ARB2A, ARFGEF3, ARHGAP11B, ARHGAP21, ARID1A, ARL6IP1, ARRB2, ARSD, ASAP1, ASCC1, ASH1L, ASPH, ASPM, ASXL1, ATF7, ATF7IP2, ATL2,
ATP13A3, ATXN1, ATXN7, ATXN7L1, AURKB, BASP1, BAZ1B, BAZ2B, BCAP29, BICC1, BMP1, BMP2K, BOD1L1, BRCA1, CACNA2D1, CADM1, CALM2, CALR, CAMTA1, CAPN2, CCDC137, CCDC18, CCT2, CCT4, CD2AP,
CDC42BPB, CDH2, CDK5RAP2, CDKAL1, CEBPZ, CELSR1, CENPE, CENPF, CENPI, CENPP, CEP128, CEP192, CEP85L, CGGBP1, CHD3, CIAPIN1, CKAP2, CKAP4, CKAP5, CLINT1, CLIP1, CLN6, CLSTN1, CNOT6L, COA4,
COL5A2, COX6C, CPLX2, CRTAP, CSNK1A1, CSPP1, CST3, CUL3, CUX1, CYRIB, DCAF7, DDX27, DENR, DGKG, DHX15, DHX29, DHX37, DIP2B, DLG5, DLGAP5, DNAJC1, DNAJC5, DNASE2, DNM1, DNPEP,
DOCK1, DOCK10, DPM1, DSPP, DYNC1H1, EGLN1, EIF2S1, EIF3A, EIF3H, EIF4B, EIF4G1, EIF6, EMC10, EMC3, ENOX2, ENPP1, EPB41L4A, EPC1, EPN1, EPRS1, ESF1, ETV6, EVPL, EXOC6B, EXOSC1,
EXOSC5, EYA4, FADS2, FAM174B, FANCC, FAT1, FBXL2, FBXL5, FBXO11, FBXO21, FGD4, FLNA, FUBP1, GALNT10, GALNT2, GCNT2, GDI2, GFOD1, GFOD2, GFPT1, GIGYF2, GIT2, GNB1, GNPDA1, GPAT3,
GPBP1, GPR135, GRIN2B, GSE1, H2AZ2, H4C3, HACD2, HDAC8, HECTD1, HECW1, HIBADH, HIPK3, HMGB1, HSP90AA1, HSPA4, HSPA9, HSPH1, HUWE1, ID3, IGF1R, IGF2BP1, IGSF1, INTS9, IP6K2, IVD,
KANSL1, KARS1, KATNBL1, KDELR1, KDM4B, KEAP1, KIAA0232, KIAA0586, KIAA1671, KIF11, KIF14, KIF20B, KIF21A, KIF4A, KIF5B, KIFC3, KLHL23, KNTC1, KPNB1, KRT10, KRT18, KRT8, KRT81, KTN1, LARGE1,
LARP1, LARP4B, LASP1, LCMT1, LCOR, LDAH, LGALS3BP, LIMCH1, LMAN2, LMNA, LONP2, LONRF2, LRIF1, LRIG1, LRRC23, LSM12, LUC7L3, LY6E, MACF1, MAML3, MANBAL, MAP3K14, MAP4, MAP4K3, MAST3,
MBNL1, MED15, MED23, MEIS2, MELK, MGME1, MGST1, MGST3, MKI67, MLLT10, MMS22L, MORC4, MPP3, MPRIP, MRPS18B, MRPS27, MRTFA, MSL2, MSRB3, MTHFR, MYOF, NACA, NACC2, NCAPD2, NCEH1,
NEIL3, NELFE, NEMF, NFIA, NFIB, NFX1, NIBAN2, NIPSNAP2, NLN, NME1, NOP56, NQO1, NR3C1, NRCAM, NRIP1, NSD2, NSMCE2, NT5C2, NTRK3, OPA3, ORAI2, OSBPL10, P3H1, PABPC1, PACS1,
PACSIN2, PAFAH1B1, PARD3, PARPBP, PBX1, PCM1, PDCD7, PDE3A, PDE4B, PDE4D, PDHX, PDLIM5, PDSS2, PDZD8, PFKFB3, PFN1, PHACTR4, PHF20L1, PHGDH, PHLPP1, PIAS1, PIF1, PIP4K2A, PKN2, PKP2,
PKP4, PLCD3, PLCH1, PLD5, PLEKHA5, PLEKHA7, PLEKHB2, PM20D1, PNN, POLR3A, PPFIA1, PPP1R13B, PPP1R14B, PRAG1, PRKAR2A, PRKCA, PRKD2, PRMT3, PRR11, PRR14L, PRRC2C, PSMD8, PSMF1, PTEN, PTK2,
PTPRM, PTRH2, R3HCC1L, RAB10, RAD54B, RANBP2, RARB, RBL1, RBM17, RBMX, RCOR1, REPS1, RESF1, RFX7, RHBDD3, RIPK1, RMDN1, RMI1, RNASE12, RNF13, RNF213, RNF216, RNF43, RNGTT, RPL12,
RPL19, RPL27, RPL35A, RPL39, RPLP1, RPS18, RPS20, RPS21, RPS3, RPS5, RPS6, RPS7, RPTOR, RSF1, RSL24D1, RSRC1, RTN4, RUFY2, RUSC2, S100A4, SBNO1, SCAF11, SCAP, SCFD2, SEMA3A,
SEMA3C, SENP5, SEPTIN11, SEPTIN9, SET, SH3PXD2A, SH3RF2, SIK3, SIPA1L3, SLC27A2, SLC3A2, SLC7A5, SLC7A6, SLIT3, SLTM, SMAD3, SMAD6, SMARCC1, SMARCC2, SMARCD1, SMC6, SMG6, SMIM44, SMYD3, SMYD4,
SND1, SNRPA, SOS1, SPATA17, SRC, SREK1, SRGAP2, SRPK1, SRPK2, SRSF7, SSBP2, STAU1, STK32B, STK38, STT3A, STX2, STX8, SUSD1, SYMPK, SYNJ2BP, TASOR2, TCP1, THADA, THSD7A, TMEM181,
TMPO, TMSB10, TNFAIP8, TNPO2, TNRC6A, TOB2, TOP2A, TPM2, TPR, TPX2, TRAP1, TRIP4, TRMT2B, TUBA1C, UACA, UBA1, UBE2E2, UIMC1, UNK, UPF2, USP40, VCAN, VCP, VEZT, VIM,
VPS13B, VPS72, VTA1, WAPL, WASF2, WNK1, XIAP, XRCC6, XRRA1, YES1, YTHDC2, YWHAE, ZBTB38, ZEB2, ZFAND5, ZMYND8, ZNF106, ZNF217, ZNF251, ZNF346, ZNF480, ZNF638, ZNF75A, ZYG11A, ZZZ3

Down-regulated or lower (499):
NR1D2 TPD52L1 PAN3 SEC11A PDXK PHF21A WDR72 DYRK1A AREL1 SNX4 ELF3 EPS8 RAP1GAP2 HACD3 TFDP2 NCOA2 OTUD5 ZRANB3 MECP2 XPO1 BIRC6 BRD1 SPIDR EHBP1 TBL1X
CCDC57 TNPO1 RAPGEF1 NRAS HEATR5A SHLD1 SETD5 AP2B1 PTPRJ CYP24A1 DNAJC7 WWOX EXOC6 SQSTM1 P4HB HDLBP GSR MAP3K20 MYO9B MGA RNF19A ABCB7 KDELR2 NPAS2 FER
SGCD COP1 GRIN2D CLDN2 SMG7 CNTNAP3B NOSTRIN MYO6 HOMER2 KDM2A USP36 SLC23A1 MTUS1 TUT4 LRRK2 PLEKHH2 SLC38A9 CA12 FAM114A1 EEF2K MFF AK1 VCL BAIAP2L1 CD81
ARHGAP5 SPECC1 LGR4 CP BRAF ZFP14 WASHC5 ATRX CACNB2 CDK7 BBS4 KIF1B PTPRG MAP2K4 NTN4 ABCC2 PRXL2A COL4A4 APMAP TBC1D9B GLG1 NHSL1 OPHN1 ACBD3 TMBIM6
HLTF B4GALT4 PPIB ITSN2 BABAM2 ABCC4 GOLM2 PHACTR2 PALLD TPT1 RBPMS ANKRD44 SCN9A RACK1 SF3B1 SLC39A6 SETBP1 USP42 VPS51 TGIF1 MYO18A UCHL1 KDM5A ITGB5 LRP1B
ARHGAP26 FSTL4 GLE1 METTL8 EARS2 CDC42EP4 VAV2 SFTPA2 PDE7B UBR4 BMPR1B ITM2C SLC25A37 FOCAD TXNRD1 TCP11L1 CLIP2 ZSWIM5 ALDH2 PLD3 MLPH SSR4 RPS12 RBM20 AKR1B1
ATP1A4 GPCPD1 GCC2 CASK C5 PFDN1 THSD4 RFWD3 MRPS35 ATP9A RB1CC1 RAB7A HSP90AB1 ENAH UBAP2 FMNL2 GPRC5A SSH1 RAB3GAP2 SKIL MORF4L2 IL13RA1 SUCLG2 GOLGA2 TMEM156
SLC38A1 GRAMD1B TM4SF20 PARD3B TELO2 BRAT1 SYNJ2 FANCL MTMR10 NINL PON2 PTGR1 CATSPERB PRKN ADD3 DNAJC16 JMJD1C RPL8 GLS2 HIP1 SLFN5 STK24 ENO1 IMMP2L DDX5
PHLPP2 SMAD2 COX8A ILKAP PDIA5 LSM14A LGALS12 USP34 ABCC3 SLC38A2 CNTN1 RRP1B DIP2C SH3D19 TM9SF3 NR4A1 NRG1 SHANK2 ZNF652 GRB2 BRD10 KCNT2 OGA SPAG9 FGL1
TECPR2 RSL1D1 TBL1XR1 RBM47 NBEA TBK1 PPARA TPD52 GPATCH8 NOP58 AP1S3 ERC2 PLAA FN1 LITAF SNAP25 SBF2 TAOK3 ERN1 NDUFS4 PHYKPL ZFR DEGS1 ARID1B FGB
DAPK1 TCF7L2 PDS5A LPAR1 PUS7 CHGB RPL38 NBR1 OGDH ARHGEF3 THRB ARL8B PI4KA RAPH1 ITGB1 KSR1 PCNX2 FBXL17 MLXIP VGLL4 CYSTM1 PRPF8 NR2C1 H3-3B PEG10
LPGAT1 PLEC SERINC5 FAM107B TNRC6B MAP3K3 ARL6IP6 MAVS CD46 DROSHA ITGB4 TNS4 SECISBP2L TAF15 DTL BICD1 WRN TRA2A MLLT3 EIF1AX ANK3 TMEM123 RPH3AL SARAF RPLP0
RPN2 MDM2 GCLM CACNA1D ATP1B1 AKR1C2 PCDHB16 TLK2 RPL23A EIF3I SPPL2A ZMYM5 FAM120A FNDC3B ATOSA DCLRE1C USP33 TCF12 TMEM192 AVPI1 R3HDM1 UBN2 RIOK3 TMTC3 TPM4
ACTR3 G3BP2 ARHGAP18 LINGO2 SYNGR2 SLC39A14 RAP1B PUM1 MEGF9 REEP3 UBE4B ZSWIM7 GPC6 TMEM41B FOSL1 LATS2 KMT5B WDR26 ANXA11 MVP ATG10 RPL32 HIF1A FGD6 ZCCHC7
SEC63 DNAH14 MUC5B LOC112694756 DENND4C ZFYVE9 CLTC PPP2R2A CCSER2 NBEAL1 RHPN2 ZFAND6 EPHX1 ZSWIM6 IGFBP4 AKR1C1 MAP1B PGM2L1 MFHAS1 MCM9 EML4 MKLN1 ITGAV TMPRSS4 KYNU
PLCB1 PUM2 CPNE8 NF1 ANAPC16 PARM1 CCNB1IP1 CIP2A PPP2R2C SYBU VSIG10 ITCH ZNF609 RNF115 ERBIN ATXN2 DHRS3 AVL9 TMED10 PDE8A PHF20 ARHGAP1 NAP1L1 STYXL1 ARHGEF28
CALD1 MAP3K21 TRRAP SLC30A7 PSME4 ADAM10 TRIO TSG101 PMEPA1 CAMK1D TMEM117 KLC1 NUMB CPEB4 CRLF3 NFAT5 FGA ADAMTS10 TAF1 RPS19 TTC17 COL4A5 DNAAF9 MDN1 LIPH
FAF2 DLG1 SYNE2 NUFIP2 DCAKD NCOA6 MICU1 IRS2 HM13 SMOC1 KDM5B PPP1R12B SYNRG LRPPRC UBL4A GOLGA4 CD44 STAT3 SLC1A5 AGPS ANXA4 NCOR1 ZHX2 CLMN BCAS3
FHIT RARRES1 MIGA1 PDK4 GSPT1 N4BP2L2 CNTNAP3 RBM33 ATP2A2 ZBTB20 VMP1 HECTD4 TMEM165 NCOA7 PIK3CB NRBP1 PHKB CAVIN1 PSIP1 HSPD1 PHC3 ESYT2 GPRIN3 FCGBP GMDS
PCMTD1 EIF2S3 RAB1A ARHGDIA STT3B TM4SF1 DENND4A GPRC5C AIFM2 CBFA2T2 NUDC CEP112 VPS35 APP SEL1L ERRFI1 ANKRD27 RPS16 TAX1BP1 SOCS6 UNC13B MED13L SSR3 EZR
